# CPC006 SW620 6H-trichostatin a-10.0

Organism: Homo sapiens
Source: Enrichr library LINCS L1000 Chem Pert
Set type: genes differentially expressed after treatment with a drug or compound
Resource: https://clue.io/

Up-regulated or higher (148):
ABR, AKR1C2, ALAS1, ALG8, ANXA7, AP3S2, APAF1, APBA1, APOE, APRT, ARHGAP28, ARID4B, ARIH1, ARPP19, ASPN, ATP6V0A1, ATXN2L, AURKB, AVP, BAIAP2, BIRC2, BNIP3, C11orf71, C1GALT1, CA12,
CALCRL, CALM1, CAPN10, CAPN9, CCDC144A, CCKBR, CCNA1, CCNA2, CCND2, CCR1, CDC20, CEP68, CEP72, CHRDL1, CLU, COCH, COL6A3, COPS7B, CORO1A, CREG1, CRH, CRISP1, CTTN, CYP51A1, DIMT1,
DKFZP434A062, DMAC2, DNAH3, DNASE1L3, DR1, DST, DTX2, ENOSF1, ENSA, EXOG, EZR, FAH, FAM182B, FBXO24, FERMT2, FGF8, GADD45A, GINS3, GOLGA1, GRK6, GTF2H3, GYPA, H2AX, HESX1, HNRNPA3,
HSP90AA1, HSPA1L, HSPB3, HTR5A, IFI44L, IFNGR1, IFNW1, IL21R, IMP4, ISYNA1, ITPK1, ITSN1, JAK3, KDR, KIF18B, LEPR, MAP3K4, MAP7D1, MARS1, MELK, MIA2, NEU2, NPRL3, NR0B1, NR0B2,
PAGR1, PATJ, PIK3R3, PLS1, PLSCR2, PLSCR3, PLXDC1, PLXNA1, PLXNB1, PODXL, POU3F2, PPBP, PPP1R14B, PPP2R5D, PPWD1, PROS1, PSORS1C2, PTPN12, PTPN21, RENBP, RETREG2, RFPL2, RFX1, RNASEH2A, SLC22A1,
SLC29A1, SLC30A10, SLC38A6, SOD2, SOS2, SPINK2, SPPL2B, SQLE, SRC, SRPK3, TAF7L, TAF9B, TCF20, TCP11L1, TMEM74B, TSKU, UBR7, UCP3, VCAM1, ZKSCAN5, ZNF451, ZNF821, ZNF83

Down-regulated or lower (133):
AASDHPPT, ACTR2, ACVR1, ADM, ADSL, AGER, AGK, AKR1C1, ALX3, APC2, APEX1, ARF1, ARHGAP25, ARID5B, ASMT, ASMTL-AS1, ATOX1, ATP6V0E1, ATP6V1C1, ATP9A, B3GALT1, BAHCC1, BCR, BMP4, CACNA1I,
CACNB1, CASP3, CCDC186, CCDC25, CCL5, CDC14B, CDH2, CDHR1, CDK4, CDK5RAP3, CDKN1C, CDV3, CHD3, CISD1, CLASP2, CLDN14, COBLL1, COL8A1, CRB1, CRIM1, CROCC, CROCCP2, CSPG5, CTNND1, CTRL,
CYP2A7P1, DAXX, DDX3X, DHRS2, DIAPH1, DLG3, DLGAP4, DMAC2L, DMP1, DMXL2, DNAH17, DNAJC12, DNAJC4, DOCK6, DPH5, DSCR4, DSP, EDA, EIF1AX, EIF4A1, ELK4, ENPP1, ERLIN1, FAM149B1, FBXO11,
FBXW10B, FGFR2, FHL2, FOXG1, FPGT, GAPDH, GART, GAS2, GFER, GHITM, GNAT1, GNG11, GPAA1, GPATCH1, GTF2H5, H1-1, H3C8, HADHA, HAO1, HDC, HDGFL3, HLA-DRA, HLF, HLTF, HOXB8,
HSF1, JMJD6, KDSR, KHDC4, METRN, MSH6, NALF2, NIPSNAP1, NOSIP, NPAS2, NUSAP1, OR2W1, PCM1, PGRMC1, PRDX6, PRR15L, PSMC6, PVRIG, RAB4A, RECK, RFX5, RRN3, RUVBL1, SGF29, SH3BP5,
SLC25A16, TAF6, TANK, TBC1D9, TNPO2, TRMT5, TSPAN6, WNT6
